GSE153871 1 V 3 CYTARABINE HUMAN
Homo sapiens, Enrichr library RummaGEO DrugPerturbations 2025

Study: GSE153871
Set type: genes differentially expressed after treatment with a drug or compound
Resource: https://rummageo.com/

Up-regulated or higher (1472):
TMEM184B SAA2-SAA4 BIK CDC42EP4 LACTB EEF1A1 PRELID2 IVNS1ABP STK32B ARRDC4 GSTO2 SH3BP5 RPS6KA6 DAB2 NCAPG FOXA3 BACE2 PTGS1 NUF2 CCL2 IPO7 PCDHGA2 SLC43A1 A2M PPARGC1A
MAOB MELTF RAP2A CCDC69 ABCG1 DCLK3 CUL4B VPS37D DNAJB5 TGFB2 SEMA4F RPL6 SLFN5 TAMALIN ST6GALNAC4 TCEAL7 CMAS EIF2S3 TMEM132C GAGE12H MGMT SHE PLEKHB1 CYB561 TLX1
RPLP2 AASS CCDC88B SLC35F1 JPT1 PECR TSC1 CEP41 ANKRD36 RASGEF1A COL8A1 SLC17A5 RAC2 WEE1 HERC6 HEG1 CDO1 ARMCX3 HOXD11 HYDIN SURF6 EGFL7 GNG4 KLK6 GPSM2
KIFAP3 IFT140 PODNL1 SGSM1 PTGIS SIGLEC14 PSTPIP2 GSTM5 SRRM3 KCNN2 KCNG1 STX7 PARP12 ABLIM2 MLF1 BST2 NHLH2 PLA2G4A TBC1D4 SLC16A3 COL18A1 SLC25A6 ACBD3 EIF1AX MAP9
MAGED1 SOCS5 NANOS3 ITGAX AP1G1 ANO2 ETHE1 TMEM176A TRPA1 KIAA1614 TMEM184A IRF2BP2 RBP1 ZNF280A B4GALNT2 IRF6 PDP2 PDCL3 VPS4B C6orf132 KIF23 DHX40 WDR13 UTP4 SNAI1
CTCFL COG5 ANXA6 HINT3 SINHCAF KISS1 SH3GLB1 KLHL22 DUSP9 ETFB COX5B NFATC4 SMARCB1 CLSTN3 ITM2C GALNT5 SCUBE2 HEBP2 ADAMTSL4 RPL7A PCBP4 NANOS2 CAPN14 LYPD6 PLA2G12A
RPS6KA3 GLUL SLC2A4 KLRG2 DLGAP5 RBBP4 LFNG NCBP3 SPAG4 ZNF883 RNF187 VSIG2 HNRNPA1 RHBDL2 H1-0 TMEM140 TRDMT1 FILIP1 AFF2 GBGT1 DENND1B SETDB1 FOXO6 STAT5A ARHGAP24
ALDH1L2 PLPP2 C2CD5 NAALAD2 ADAMTS7 CA12 CYB5B ZNF277 OLFML3 SCGN LMNB2 LHX5 COL9A2 TAFA5 CHST6 HDAC6 COL16A1 CD22 MAGED2 WDR72 AJM1 FAM229B ANKRD30A HSD17B1 EBF4
ADAP2 STPG1 NMNAT2 DHRS2 CYP27C1 LOXL4 TIAM2 LAYN MTARC1 ITPR1 FNDC5 NUB1 KCTD7 ZNF285 RRAD KDM7A USP11 SOD3 SOX2 NLRP5 HECTD3 KIF3A DNM1L MAPK8IP2 RADIL
OGFR ATP6V1B2 IST1 PRAG1 ACKR3 LMO7 TMEM61 CLCN4 TTYH2 NAV2 EEF1AKMT4-ECE2 UNC13A RCN3 FAAH2 SYAP1 HDAC8 TNFAIP2 SMAD6 NPBWR1 ZNF727 B3GNT5 BUB1 CDCA8 DNAAF3 PNPLA2
ACVR1B CSPG4 B3GAT1 TCAF1 MED22 DYNLT3 IFNLR1 TOP2A MPO FZD4 NPPC PACS1 UBXN10 ANKRD9 HOXA7 SIX2 CXXC5 SELENOM MYRF ASPHD2 NALF2 RBBP7 DCP1B ATP2B4 RAB39B
RHBDD2 GIPC3 THAP11 SEMA6B PCOLCE RAB9A KCNAB2 ULK2 MAGEA10 CYP24A1 GLYAT C6orf163 SLC35E2B TUBB2B SNX33 SLC25A25 ADAM11 DBH IMPDH1 RNF103 TBC1D23 RRAGC PKD1L2 TMEM220 APH1B
TOX4 RIMBP2 STARD8 TIGIT STRA6 ANKRD46 PITX1 JRK TNPO3 RBFOX3 RTP3 GLCCI1 RAB3C ATP1A3 RIMS3 ZNF300 ASIC1 TGIF1 MLKL DCAF10 DNAH6 GPR42 RPL10A CALB2 INPP5D
CCT8 SMARCD2 ATP6V0E2 H3Y1 ANP32E CCT3 SQLE SLC15A3 FAM114A1 KIF3C APOL1 ASPM TOP1MT CT45A1 GTPBP1 GLG1 BCL6 FAHD2A CLEC3A PAMR1 SLC4A2 ZG16 ABCB7 ZNF566 PLAC8
GNE TRIM65 NCAPD2 H3-3B NT5DC4 AKAP5 DYNC2LI1 C1orf198 MCF2L ZCRB1 FCHO1 XPO1 RCOR1 SLC36A3 PLPPR4 CKAP4 CORO7-PAM16 CARMIL2 SMARCD3 HOXC11 GLO1 KCNN4 PALM3 IFITM3 PHKA2
RUMY4 GABRR1 ANKRD18A NHSL3 LGALS3 CLIP2 RPS13 VDAC2 DTX1 STARD10 KIF14 ZNF362 THY1 TRIM29 MFAP5 TIPRL TMEM179 PDE8B ZFHX4 MCUB GSG1L ZMYM3 SMC1A PAXIP1 DACT3
MATK SH3TC1 USP21 CDA STX16 OPTN STX3 WDR26 ZNF467 TRIB1 PCDHB15 KLHL26 RFPL4A SEMA4G MON1B KAZN TUBB4B PTPN12 ITGBL1 TNFRSF8 NTRK1 ZNF431 SEMA3F ALDH6A1 KIAA0930
PASD1 SRGN PDCD4 RPUSD4 NACA RPL34 NPFFR2 KCNH8 OTUD1 TMEM209 SEPTIN8 COA8 FAM234B ACTG1 CENPE GMFB LPAR5 TNFSF13B ERCC5 CELSR2 MAL2 ZMYND8 BCL2L11 COL6A3 GBP2
RTN4IP1 LMTK3 COMMD3-BMI1 GABRG3 FAHD2B IL1R1 GPR107 EIF3D ZNF354C PLEKHH2 CDC20 BTBD17 KANSL3 IGLON5 ACBD7 ZNF211 ABCF2-H2BK1 ASCC2 MAP4K5 TRAF3 PARP10 DOK6 SARDH MISP VAMP8
IFI6 STON1 RHOQ ALOX12 AKR1A1 F5 PEF1 UNCX MAD2L1 PRMT7 NEMF ACADS PBXIP1 C14orf132 FOLH1 SURF4 FOS TNFRSF1B HPCAL4 SIAH1 L1CAM LHX4 PAGE2B TRO SAA2
KLF9 CLIC3 ZNF273 SPOCK1 SNX21 RPL13A ITGB1 MZT1 FOXK2 IDI2 CALML3 FRRS1L G0S2 PIGA PYGL BTF3L4 FAM78A GALNT14 RPL18 CTPS2 F3 KLHL12 DENND11 KRT8 ADAMTSL1
AFF3 TMEM37 RPL29 BEGAIN USP22 RPL4 CACNG7 RFPL4B VWA5A ETV7 NUP205 AGO4 SLC44A2 CFDP1 TRIM43B PPL FAM120B ALDOC POTEF ZNF286A ASB13 CACNA2D4 VANGL2 LBHD2 PLEKHA7
CDKN1C SLC9A5 CACYBP DEF6 NRG2 PABPC4 CKB CXCL14 PLEKHA6 SH3D19 TXNIP LRIG3 WFS1 HSD17B11 CDH13 ANXA9 TMEM167B ZNF33B VPS35 NAT16 WASHC5 S100A4 CD70 SELENOP CYP1A1
CDR2L RBL2 TM4SF1 SLC43A2 CUL1 ZFP82 SND1 RASGRP4 CTTNBP2 NAP1L3 MIMS2 PCYOX1 CDH23 MYL2 TNFRSF9 SLC25A22 DOK7 ARHGAP28 MAGEA2B SMARCA1 OGA KCNA4 NOP53 ACSS2 FOLR2
RPL26 SLC7A10 NQO1 TMSB4X PLCD1 IGDCC4 ASAP3 PDHA1 QARS1 NIP7 RNF141 STAC ATP5F1B TERF2 HIP1 CYS1 CAV2 KDM3A TMEM255A IL24 HMGCS2 CHPF2 MXRA8 KPNA2 SCN4B
FAM133A RASAL1 NSMF MAF KRABD3 ZNF716 YBX2 B4GALNT3 KLK10 CENPN TBX3 SESN3 XIRP1 IL18 CMTR2 DOCK1 PTK7 CYB561D1 MAPT FIBIN NDRG4 KIRREL2 QPRT DIRAS3 FBF1
VAMP5 KCNH6 FAR2 TMUB1 UAP1L1 BAHCC1 ATP5PB GALNT11 EIF3F ADAMTS2 EXOC4 RPS25 CLIP3 ADAMTS14 TRPV3 BCAR1 MROH1 FAM3C MDH2 CACFD1 RCAN1 DENND2C VSTM2L IER5L SDK2
TFR2 CD164 NR0B1 CMKLR2 ISLR AVPI1 CIB2 LIPE CALD1 GDPD1 RPL19 DRD1 CHD6 CYTH4 TFPI RASD2 LIAS RASSF4 SNW1 MAFG CSF1 SERPINB5 SMIM10L2B ZNF2 CHEK2
HLA-A UPF2 RPS12 RFLNA CFAP126 PLIN3 SMOX C22orf23 TRIM43 LHFPL3 ROS1 SLC4A8 FTSJ1 ZSCAN20 PLCB2 P2RY2 RBM33 RNF220 DNAJA2 RAD52 PDGFRB DAAM2 CRABP2 MRPL12 LRRC38
NEURL1 EIF4B RPL15 HMG20B RNF157 PSMD13 CACNA2D2 SMYD5 PRTFDC1 SDC3 MPP3 LONP1 SNRNP200 RPL3 ICAM1 GPNMB FKBP4 DAND5 NLGN4X NKD1 ACSF2 FAM161A EEIG2 WAC LRRC15
CTDSP2 DDX19A ARHGEF40 TALDO1 TBX22 FBXO2 CALHM5 SREBF1 ZFP1 RPS5 PTPRN2 TNFSF12 RAD23B CIAO1 CSMD2 IL2RB SLC2A3 PRRX2 SPTAN1 PDGFRA KLF10 NRF1 ZBTB33 SCARB2 BIRC5
NATD1 ZNF282 C1orf50 CEP135 SPRYD3 ZNF608 MBD3L2B SLC32A1 TMEM132E CX3CL1 ST6GALNAC6 COL11A1 OXGR1 AEBP1 TPPP3 SLC35B4 BAMBI EPN3 ADGRG1 KDM1A MYO18B SIDT2 MAMDC2 CDKN3 PRAME
NR1D1 ASS1 PPP1R16B BCL11B INAVA SYTL1 DAPK2 STX2 CYP4F11 SLC7A3 GYG2 HSPB3 PTP4A3 PPP6R2 PAX7 SPMAP1 TRAPPC2 PACSIN1 MAP3K14 BIRC7 GPRC5B GOLGA6L9 IGFBP6 ANXA8L1 SYT2
HMGCLL1 TSPAN33 ZNF33A PKP3 MTSS1 PXDN RBL1 AGXT ZNF217 NUCKS1 HTR3A ST3GAL5 GSN NHS ARMCX1 ADAM15 ARHGEF4 KLF5 ACSL3 MCAM PHF8 TTC16 CHPT1 SHOC1 SLC7A6
EPOR GMFG SH3RF3 LBR KRT17 TTC39A PRELID3B C9orf85 CCNA1 FOXO4 ACKR1 PCDHB6 TLCD2 ATOH8 RIPOR2 ADGRE1 SH3KBP1 UNC5D PLIN4 FASTK EREG KATNBL1 PIANP AGAP2 SUCLG1
NCAPH MKLN1 PDIA4 VAT1L HEYL MAFA MOSPD2 RPL12 KLHL15 ALX4 AKR1B1 FAM168B ATP13A2 NID2 TXNDC12 SPEF2 PPM1H IDH2 CRTAC1 USP25 PIF1 NXPH2 ATP1B2 TUBA3C STK38L
MN1 LHX2 RIPOR1 PLA2R1 ATMIN PKN3 EXOSC6 P2RX7 KLHL24 MMP1 ARL6IP5 SLC39A11 NIPSNAP1 RAB7B ADAP1 RNASET2 PRKG1 RAB37 SYT7 CACNG6 UNC13D OLFM1 APPBP2 HABP4 SRPX2
BTBD2 DCAF7 SEMA3G RIC8A CLIC2 HSPB2 SLC18B1 PDK4 CDH5 AGAP3 ZNF70 RCOR2 SLTM RPS24 DOCK11 STBD1 CREB3L1 HOXD10 P2RX6 LDB2 GFY HR MAP10 OFD1 MRPS33
KARS1 ANGPTL2 SLITRK4 DDR2 SLC6A15 SACK1D ASMTL ACAA1 KLHL13 FRAS1 UACA MLLT6 KIF7 SEC23A PLK1 DOK5 BORA SALL4 HBE1 HMMR C12orf57 GTSF1 GABPA VWA1 TOR3A
ANXA1 SUOX TK2 ERBB3 RELN PCDHB7 MMP12 CMBL TMEM231 TMEM91 PROM2 RBM28 GATD1 LIMCH1 RET RPP25 NID1 KIF5A NINJ2 RUNX3 TMEM53 TPT1 IMMT CYSRT1 PRKAG1
DDX3X XAGE2 KCNC3 NPFFR1 GLDN DCAF8L2 PXMP2 KCNIP3 ANK2 PGM3 TNFRSF1A HSP90AA1 TERF2IP PHC2 CPED1 SAPCD2 TIMP3 CDKN2B GLT8D2 PAOX NEK2 CCDC167 SKAP1 CCDC8 OCA2
GALNT18 TRPV4 SPMIP9 PLIN5 P3H1 PRDX4 NCF2 AARS1 GPRC5C SELENBP1 CCDC112 CAMK1D CACNA1A PPP1R1A NECTIN2 ARSI CATSPERT ANKS1A LIMK1 NR2F2 GGCX PTGFR CRACD RNF17 DHX38
SGSM3 RAI1 NES NUDT21 LAMP2 MAOA MOGAT3 HSD17B8 GADD45G NME7 LHX9 ARL6IP1 SCN2B EEF1D ENG SERPINH1 LGR4 BHLHA15 JAKMIP2 BUD23 GSTM3 ZNF683 SEMA4C PHETA1 CACNA1H
PDZD7 KCNJ10 FARP1 TMT1A ZFP90 TTC39B KIF19 COPG2 UBA7 DLGAP3 ZHX2 METAP1 RGS7BP GAGE13 MPC1 CPLANE1 PAIP2B UBALD2 CDIP1 PSME3IP1 TMPRSS15 FFAR2 EPB41 ZNF469 VAC14
BRIP1 RACGAP1 ADORA2A HAPLN1 RPS27A ZDHHC15 NOD2 CPA4 CAMK2N1 SRPRA UBE2H PAPSS1 CD55 PKMYT1 ATP6V0D1 PTCD3 CITED2 MMP13 IL11 ST3GAL2 TTK IL32 ERI3 RNF138 ITGB4
MYH6 TRIM22 CSDC2 INSIG1 ENKD1 GFPT2 KRT80 IFT38 JCAD TM7SF3 CFAP36 SH2B2 EFNB3 IGF2BP1 DMRT1 OR51B5 EEF1A2 ARMCX2 LAMA4 FBN1 SOCS3 HCCS MYCL PTAR1 CTHRC1
THRA LIPK DNM1 HIVEP3 SYN2 PRKAR2B WASL MICOS10-NBL1 ZRANB1 CASTOR2 MKRN1 LZTS1 KRABD5 CXorf38 CCDC188 LGALS3BP IQGAP3 BEND4 MRE11 ZCCHC24 SLC8A2 BGN SLC18A2 SULT1A1 OPLAH
KIAA1217 REEP2 FZR1 CCDC74A SLC37A3 RPL32 TMEM35A TUBA1A DNMT3B USH1C GABRA5 SPAG17 ANKRD6 CORO1A RRAGD CALU DEPDC1 RAB11FIP4 ASPNAT CELF2 MAF1 EIF4G3 NR1D2 HSBP1 SH2D7
TTC28 KRTAP3-1 GNG3 WWP2 EFEMP2 POLR3GL HLA-DPA1 HDGFL2 PRSS35 RPL27A KDM5B SAMTOR RAB3D MMP2 OPHN1 CAAP1 HSDL1 BRD7 MDFI MSL3 PRPF6 SPG21 SCARF2 CMTM4 CD5L
TSPAN7 PHACTR3 RPS8 KCNH2 ARC NPRL2 LAMC2 JAM3 ZNF729 DOK4 CPA5 FSTL1 NOB1 RPS16 PLAAT2 BMF ZFYVE1 ACAN CDK1 CERCAM MXRA7 TUBA4A TXLNG PSMD7 RIDA
HOATZ KDELR3 DHX32 GPR137B CDH22 BCAT1 CHST15 RENBP CNOT4 KREMEN1 TIPE1 PRPS2 NAV1 ACOT9 EVL THBS3 BPGM SHCBP1 CREB3L2 DPP4 CCDC74B SIM1 PDE5A PPT1 SLC2A12
ZNF454 TMOD2 DPP8 SCUBE1 HLA-DRB3 STMN3 IER5 GCSH CDHR1 KDSR ANXA2 ACBD5 ARPIN-AP3S2 KLHL5 MCRIP1 PEMT OLFML2A MATN2 YIPF6 RXRA PPM1E DEDD PJA1 TAB1 TMEM151A
NOM1 GTF2IRD1 SYNPO2L BARX1 NTRK3 APOO ESPL1 RPL23 CAV1 MAGEH1 FXYD6-FXYD2 IGFL3 PLEKHO1 PDPR LRRN1 LYPD5 NOTCH1 WBP2 MTSS2 OLR1 HSP90AB1 HERC3 IL22RA1 AURKA POGZ
GRINA INSL4 TRIML2 SEMA3B SEPTIN6 MAN1B1 CTSS ADA PTDSS2 PITPNM3 ZNF24 RPL8 CHP2 ABCA1 IFT56 CCDC152 VAMP4 DYNC1LI2 NRBF2 SEMA6C TBL2 HERC5 SMU1 PGRMC1 GLT1D1
SYTL5 CCDC77 PTPRH DLST SCCPDH PPOX CTXND2 KIF2C GALM RHEB CTSH SMTNL1 HS3ST6 SLC1A3 MRPL35 TSHZ2 KIF20A TMEM248 RNF103-CHMP3 PSIP1 SLC44A3 SLC16A2 NOL3 SAMHD1 ITPRID1
SSC4D KLHDC10 OBI1 KLHL4 SLC6A12 COPA IRF8 PPP2R5C YY1 PTBP2 CREB3L3 PADI4 CALM2 REPIN1 ITGB8 ARHGAP44 EPHB6 SLC17A7 EPPK1 SLC25A29 ABLIM1 C4A HMGXB4 ZNF589 JUP
ARHGEF33 CKAP2 GPBP1L1 NYAP2 KIAA0040 NDUFS2 CNN1 COL1A1 EN1 CFAP73 OR56B4 C1QL4 NDUFA5 NNMT NTN4 ZFP14 MMP15 LY6K PSMB9 DNAJC6 SLC12A8 TUB NAP1L1 GPS1 DCBLD1
RAB38 ZER1 SUSD3 CCDC3 TMEM50A TDRKH NELFB ENAH CPSF1 TSLIG2 KAT5 EMC2 VAT1 EFHD1 SLC38A9 DAZAP2 ABAT RASGRP2 MED30 TMEM9 TESK2 AK9 NUAK1 GSTA1 CADM3
HDAC5 DNAJB4 PATJ ODF2 TMEM120A TMEM176B IFNGR1 MRPL13 RFX8 CARD11 PTPN1 CALHM2 PSG8 CRAT WNT3A ZNF517 NXPH3 ACTR1B TRAPPC6B IMPDH2 SUN2 BHLHE41

Down-regulated or lower (1101):
FBXO22, CACNA1D, SEH1L, ALG2, ANGPT4, LAMA5, TLR3, BLOC1S2, XRCC4, PCGF3, REC114, PBOV1, UMPS, MTCL1, RNF25, EIF2S1, ATP13A3, HOXA10, SMIM10L1, HIVEP1, CSTB, CCDC86, RFX7, NKD2, PMVK,
NUDT2, MYLK, ANKRD44, EDN1, FAM178B, PCSK9, PLOD3, CCNE2, PSMD11, UBL4A, LHPP, LAIR2, FUT8, PLAGL2, ERCC1, SETD9, BCAR3, EPG5, CST5, NEIL2, GTF2F2, SPRYD4, CELF1, TEAD1, EID1,
CD59, METTL4, HBEGF, BIRC6, FRMD4A, RREB1, PLEK2, GNA15, DLG1, AURKC, AREG, KRT34, CFAP45, SNRPB, BTBD10, BRME1, GFAP, MTHFD2L, H2BC21, HS6ST3, MAST4, MCTP1, NCEH1, GABRG1, BEST3,
RPUSD1, KCTD4, DMTN, ASNS, EOLA2, TEP1, SPNS3, SLIT3, SNRPB2, P3H2, CDKAL1, CFAP251, ACAD11, TMEM253, PAPPA2, PTCD1, PRKACB, DERA, HOXB9, MCM5, SPART, ATP6V0A1, GDF15, RUBCN, PLEKHG4,
GOLGA1, TICAM1, ADAM32, PLB1, COL3A1, STAT3, NXPE3, TMEM87A, MC1R, SERPINB8, TRAPPC5, GET4, ESCO2, GRB10, CDAN1, NOL7, TRIM32, TMEM268, HIGD2A, IL4R, RAB5IF, FSCN1, ZFP91, HCFC1, MARCO,
VOPP1, CCDC127, CASP8, SERPINE1, ZNF703, NAA60, ENPEP, TKT, FCHSD2, QSOX1, SLC10A3, FBN2, ONECUT3, PODXL, TMEM243, FCHO2, FLG, MSR1, CDH11, FIGN, DGKA, EIF4E2, VBP1, RNASEH2C, AP4E1,
PM20D1, SPDYE1, SCN2A, SPATA33, FBXL13, CCL3L1, FLRT2, ANKRD40CL, B3GALT6, C19orf47, MCM10, SHLD3, THSD4, TMTC2, SPCS2, MGST1, SRPK2, RHBDD1, OSBPL11, NLRP10, VPS52, GPSM3, TYMS, SFMBT1, KPNA7,
SYDE1, PTGS2, EEPD1, SLC27A5, MYH15, EMILIN2, EMC7, MCC, MLNR, MYEF2, GABRA1, SNAPC1, CD200, FDX2, HELLS, FMN1, TP53I11, FEN1, CAPN15, ETV5, ENAM, ARHGAP1, BTBD7, NOL4, RGMB,
YEATS2, ACTN1, SLC25A42, TMEM97, GLIPR1, TUBB6, INTU, INTS4, FGF12, TMEM115, SELENOT, MYH2, TEDC2, EFR3B, DOCK8, IL20RB, METTL21A, UBR7, ATF7-NPFF, CREBBP, COLGALT1, MFAP1, TET3, HSPA1L, IKZF1,
TUBG2, AIFM2, BCAP31, MMP16, ERLIN1, PTPRJ, GZF1, PLCB4, ASF1B, ZNF641, HHIP, ABHD5, BUD31, CDC42BPG, DSPP, FAT1, HECW1, ASCC1, TMEM40, SLC6A17, CLIP1, PLPPR2, FN1, MAGEA1, CCT6A,
TCL1A, E2F2, CELA1, PDZD4, BRD4, TSPYL4, CREB5, BAHD1, BTN3A3, TAF6, FAM246C, RANBP9, RTN1, E2F3, FLVCR1, UBASH3B, BABAM2, DPF2, AKR1C8, PDGFC, DISP2, CFLAR, PRPF4, INPP1, THBS1,
WNT3, DGKI, NUDT22, CRAMP1, GAGE12E, UNKL, ATP2A2, MARCHF4, IGF1R, CHST14, PSD4, DNMBP, PPP1R14C, FGF5, MRPL30, LEFTY2, PRNP, WDR37, LAMB1, CTAG2, TRAF4, NEDD4L, PLPP4, COL22A1, KLF2,
TSPAN1, ZFAND3, C8orf58, API5, DUSP5, PLXNA2, PTX3, ACCS, ANGPTL1, PNPLA6, IFI44, ODAPH, TMUB2, ASAP1, CPSF4, IVL, FARS2, MGME1, MLLT3, CCDC9B, LRATD1, GMDS, TIGAR, PRELID3A, SYTL3,
DOCK10, EIF3J, S1PR4, ERC1, TAGLN, KMT2C, ZNF672, SUMF2, CD163L1, ATP5MGL, GABRA3, SPATA20, UNC5B, CENPB, TRIM56, CCDC80, CEP97, ITPK1, COL12A1, CYSTM1, CCND2, LRRC20, CDPF1, SSH2, HES6,
C5orf46, PTPN3, CNBD1, ITGA2, DSG2, DBNDD1, MCM7, GPR87, FGF1, GNG11, GDPD4, PANK2, TUFT1, XAB2, POLK, BCL2A1, DARS1, CHAC1, REG1B, GPR132, DNAJC2, GNG10, APBB2, PSMC1, PAX8,
ABCA12, ANTKMT, SLC46A1, SEMA3C, SASH1, GPATCH11, PTK2, FEZ2, CNDP2, MAP1LC3C, HOXA3, SUSD5, CCDC148, DNAJC17, GFOD1, SIPA1L1, SENP2, OLAH, ABL1, SUSD6, PLSCR1, PALD1, PRR33, ACTC1, USP14,
SDHA, GARS1, CCL4, SLC26A7, ADGRL4, HAUS2, KCNK12, TMEM238L, PER2, PTPRM, PRKD3, HYDIN, FBXW7, KSR1, LSG1, UGT2A1, CASP4, EIF4EBP1, RIOX2, RAP1GAP2, KCNB2, ULK3, DAXX, ZMIZ2, PRSS8,
NBPF1, PLIN4, KLLN, BAIAP2L1, TRIM38, IL1RAP, ADAMTS8, TXNRD3, SOAT2, MYO7B, NCBP2AS2, ZNF700, NCLN, ATXN2L, TAF3, NRG1, AP5S1, ESM1, VTI1A, LRP1B, TMED4, P2RY1, MAGEA8, HM13, MACF1,
TAGLN3, GATAD2A, CDYL, ERVW-1, IGHMBP2, MYRIP, ARPC1B, CREM, LYSMD2, MAMLD1, MBNL3, ABCE1, DKK2, CRTC1, USP48, EXTL3, FUCA2, AOC2, CAVIN2, CDKN2AIP, PRKCE, KDM4B, WHRN, PIGH, CCN2,
ITPRID2, MCM6, TRMT6, DROSHA, LATS1, NKX2-2, ST20-MTHFS, SDC1, JAG1, SPATS2, TMPRSS11E, SNX19, FKBP15, PLAU, LAMA1, GGCT, TASOR2, DPP9, COL13A1, CEACAM1, H4C15, GADD45GIP1, GPRC5D, KCNH8, BCL2L1,
GSK3B, CCDC34, EPB41L4A, TRAPPC10, EPHB1, SERPINB7, FANCI, BRK1, KITLG, CDC42EP1, HUNK, ZFPM1, ABHD4, MS4A14, GSDME, MAPKBP1, NGF, HECW2, RND3, BCR, TIMM44, NXT1, HERC4, MYEOV, CSMD3,
COLEC12, ADISSP, MAPK13, SNX17, TRIO, IL33R, PCNA, NEK10, KCNU1, ADGRL3, CLDN1, PTPN22, TRRAP, PCLO, COBLL1, CGB8, VEPH1, MRPL15, CERS1, LUC7L, ANKH, CRPPA, SAMSN1, HOXA4, HMBOX1,
C2CD3, SELPLG, GNAI1, ADAMTS6, C19orf73, CD274, PGBD2, SYNGAP1, INO80D, TSPAN14, KCNK3, MB21D2, ARLN, H2BC5, ZNF428, MLLT1, KIF13B, TMEM154, HERC2, TM4SF19, MYCT1, DCTN6, ZBTB20, MYO5C, SLC8A1,
DUT, NLRX1, SP140L, SNCB, EVA1A, PPFIA1, SH3GL2, RBPMS2, DTX3L, MBD6, MICAL3, APMAP, PRIMPOL, BCS1L, GSDMA, H2BC12, MLLT11, ZSWIM8, PDE6C, COX15, RNF126, NLRP3, ABCA13, PTK2B, POGLUT3,
PSME3, FBF1, MRPS23, BID, EEF1AKMT3, SPTBN5, TMEM223, ZNF142, RFXAP, SCD5, ATF5, THSD1, H1-2, PDGFB, RPL39L, H2BC11, PI16, MGRN1, COMMD1, TFG, FOCAD, P4HA3, MIMS1, CHRNB1, BCL2,
CASP5, TBC1D24, SLC35F2, RIMS2, MDGA1, ARHGDIB, HCN4, ICOSLG, SHMT2, ABTB2, FASN, ADTRP, ZNF367, VPS13C, WDR18, DAW1, BORCS8, ABHD17A, MFN1, SIRPA, TRAM2, TPBG, CLDN5, ZNF460, SLC45A4,
GINS1, CPNE9, RALY, ETFA, ATG3, TSGA10IP, RASA3, IL17RA, ARHGEF11, CACNA2D1, MS4A6A, PKN1, NANP, COPS6, TK1, CCNJL, ADCY8, PPRC1, GLYATL1, KLHDC4, TRMU, PLXNC1, MSRA, ADAT3, SEC14L3,
POLE3, PHLDB2, EGFR, FAM174C, USP36, SLC4A11, NAPG, SRRT, DHX16, ENOSF1, FNDC3B, CASD1, LYAR, PRKAB1, ARPC1A, HOXD12, PRKCH, CFAP58, AFAP1L1, ENTPD7, RGS20, TXNDC5, PRMT2, KIAA1549L, DBNL,
C8orf34, MEMO1, RIN3, FGD6, LPXN, ATP9B, CHSY1, PVR, PPP3CC, ARRB1, GABBR2, RFTN1, TGFB1I1, CCDC50, MC5R, MARS1, TXNL4A, LMTK2, TRA2A, NME8, ANKRD11, DDIAS, PRDM5, DVL3, ARVCF,
MFAP3L, LYPLA1, SIPA1L3, PSMC3, H2AC19, GET3, ARB2A, CRIM1, SLC48A1, NTM, LTBP3, TMEM44, ZMAT3, EXT2, DNMT3A, DOT1L, DCLRE1A, SIN3B, C1QTNF2, STXBP6, FAM120AOS, XDH, ALKBH3, ANO3, PACSIN2,
GPR108, ALG5, KCNA3, PPP2R5B, DLC1, PSMF1, KCNMA1, EPHA4, PPY, CENPX, CDCA5, SMOX, CSNK2B, CXCL8, CASP3, SGMS1, NMI, CA13, TRIM26, SYK, VPS25, LIMK2, PALM2AKAP2, H2AC11, TP53I3,
CA2, EMC4, ITGB2, ADAMTS16, MTA3, GPAT4, ALCAM, CENPM, CFAP95, TSSK4, DNAH5, MYCBP2, MAN2A2, SAMD10, SLAMF9, OTUD6B, CNPY3, INSC, ASPH, TAFA2, CLIC1, DLG5, COX11, STRN4, WDR76,
CWC22, PHEX, ASB1, GAB3, NEDD4, REXO2, BMP1, AP3D1, TAF2, CHRNA2, TM9SF4, MANSC1, RMDN3, PCNT, STOX2, SLC43A3, SMG1, BRF2, ECD, ZSWIM6, EPC2, BLOC1S5, HYOU1, CUX1, FCGR2C,
ATRIP, ANKRD12, CENPU, SYNJ2, BICD1, FPR2, DDX24, TUSC1, CHGB, ZNF324, FOSL1, MRM2, NLK, ASTN2, MACROH2A1, MBOAT4, ATP1B3, EFCAB12, GPR158, ACOD1, IRGQ, SCAPER, NF2, TMEM14C, LRRC53,
SH3TC2, PLD5, CARD18, ALDH1L1, MRPS16, BDP1, SLX9, GINS4, RUNX1T1, EIF2AK4, LYRM4, PFKFB3, AKAP8, GPC1, ING5, ZNF311, SBK2, EPDR1, ADGRL2, CHRNA4, ELP3, CUEDC1, FER, IKBIP, ARHGEF28,
KANK2, APTX, NCK1, UNG, EEF2KMT, RNF144B, ZBTB47, ADCY6, DCD, KSR2, VDAC3, MYBPHL, RABGGTA, H2AC6, NETO1, PAK1IP1, PDE1C, GPRIN1, ATP6V1E1, SRP14, SLC39A10, SLC7A11, ITPR3, SLC31A2, LETM2,
KCNQ3, KRT15, NUDT8, PSMD14, CD82, EMILIN1, TANC1, ZSCAN25, AOX1, SLC1A4, LURAP1L, SNX30, FKBP9, DGKD, PLCB1, REXO1, TIMM13, CPAMD8, SEMA4D, TCTA, SOX17, SHISA9, CNOT6, MRPL49, SRFBP1,
TNNC1, TIMM8B, HTR1F, CEP295NL, POLA2, ELF4, TMEM98, YES1, PRSS12, CTDP1, TNRC18, MFHAS1, EIF5A2, ITSN2, DCHS2, SMAGP, TBC1D9, DPF3, MAGEA12, TLR6, KCTD21, TMEM120B, B4GALT7, ATP8B2, BEND7,
PAPPA, MLC1, OSBP2, C16orf82, TPGS1, CLSTN2, FLYWCH1, CLIP4, HES4, CCDC90B, SPICE1, TMPPE, DDB2, AADAT, ADRB2, MYH16, DIS3L2, CLTB, ADAMTS5, EPS8, CTXN1, USP40, CORO2B, PTBP3, HRNR,
SERTAD1, AGFG2, MMP9, SLC23A1, PSPH, RGS12, COL17A1, H3C7, SERPINE2, LEF1, ELAVL1, CMSS1, MSH3, ZMYND11, RABEP2, BTN2A1, PLOD2, TSPAN9, RAPGEF2, NTN1, LYSET, GALNT10, SUSD4, ZBED11, CSNK1G1,
ARHGAP23, BTC, ATP2A1, EP400, RIPK1, HIBCH, RRM2, FRMD6, PGLS, RBBP8, LEPROTL1, DNM3, ZNF219, FAM20C, WNK4, LDB3, GREB1, PIK3AP1, THOC1, KRTAP2-3, NFIX, PLCL2, SSR4, NKX2-5, TRIM8,
FRMD5, NKIRAS2, WDR24, RASGRF1, HPCAL1, C12orf42, NDUFAF8, SAFB2, SLC3A2, ROBO4, FADD, EPHA2, NAGS, ABCB9, ZDHHC6, INTS9, COL1A2, ATP6V1D, CLMN, PPP3CA, PDRG1, WNT7A, ANXA3, LPP, SPPL2A,
PTX4, CYP51A1, NSD3, ANTXR2, TCF19, TENM4, KCTD11, LCE1C, SARAF, MCM3, WWTR1, SPAG1, CYTL1, IDS, ZNF747, ORC4, ADRA1B, PWWP3A, PIGW, TNFSF15, MINK1, DNPEP, RAB7A, DCTPP1, SLC25A45,
SP140, SMIM13, GBE1, SYCP2L, LRP10, SHLD2, IL31RA, SLC5A6, KCTD15, KIRREL1, AKR1B10, TRIM35, PTPRG, ZNF185, CENPO, CDK4, RASEF, ANKRD13C, LRRC4C, SUGCT, RHOBTB2, HCK, TMEM71, RFX2, EHD1,
NR6A1
